Organism: Homo sapiens
Source: Enrichr library LINCS L1000 Chem Pert Consensus Sigs
Set type: genes differentially expressed after treatment with a drug or compound
Resource: https://maayanlab.cloud/sigcom-lincs/#/Download

Up-regulated or higher (246):
SERPINB9, FHL1, HLA-DPA1, EIF5A, IGFBP4, BCL6, APOLD1, SMPX, GSTK1, TLR4, MTR, FABP4, MTERF3, ACADVL, TIPARP, CYB5A, UBQLN2, TFF3, COX7A1, RELB, PTGER3, MMP7, KRT13, PEG3, TCEAL2,
GTF2IRD1, F13A1, MACROD1, COTL1, PDZK1, CRYAB, MEOX2, AKR1C3, CAPN6, CXCL6, KLF2, SLC19A2, GPER1, PFN2, CSRP2, PDZRN3, DEK, HLA-DPB1, PDGFRL, CXCL5, IBTK, ZNF91, TMEM176B, TTN, CILP,
RBM34, GPATCH8, QPCT, LCK, GFPT2, TNFAIP6, TNFAIP3, INPP4B, NID2, SYNE1, SIAH2, UCHL1, TNNI1, IL7R, TMX4, SFRP1, NPIPB3, NR3C1, ACTN2, FXYD2, CYP1A1, PVALB, ATG3, GPX3, PKIA,
TBC1D4, C5AR1, GNG11, KLK11, MT1M, CXCL3, CCL5, S100A6, PRUNE2, RRAGD, MGP, SCAND1, FOXO3, MICAL1, IFRD1, TNNC2, PHYH, RFC2, IFI27, HMOX1, IRS1, FKBP11, ACTA1, PROM1, IFI6,
PALLD, NTS, EIF1B, UCKL1, MYOT, CCL19, PLAAT3, MS4A4A, STC2, LXN, PCSK5, THBS4, ALDH1A1, CSRP3, MYL1, STC1, PLTP, ADIPOQ, ANK2, ANKRD11, GPX2, NOTCH2NLA, CDC20, AKAP12, FMO2,
TSPYL5, CD52, SRPX, TNFAIP2, GATA3, RARRES2, MYBL1, IL1RN, SAMD4A, FYB1, ADIRF, CLIP2, SERPINB1, ZIC1, SRSF11, AQP9, OFD1, ALDH1A2, CXCL12, PDLIM5, DEPP1, G0S2, KRT19, DLK1, EIF1AY,
IRS2, PHLDA1, ICAM2, MT1X, CXCL1, EHD3, HSPB8, SNCA, LMCD1, REG1A, TIMP4, TGFBR3, SPON2, ARG2, BTG1, SH3BP4, GSTT1, MGLL, REG3A, GOLGA8A, KLRB1, DHRS2, SLN, MYH2, RARRES1,
ABAT, ADO, ADAMTS5, ANXA6, FMO1, SERPINB2, ADH1B, DDIT4, ENO3, RORA, CKMT2, CHAC1, RNF128, MID1, CXCL8, STK39, GPC3, SERPINA3, UGDH, CRIP1, MID1IP1, COQ8A, FABP6, MUC5B, MAL,
CCDC86, RASGRP1, RADX, ALDH3A1, CKM, EGFL6, CYP26B1, RUNX1T1, CTNNB1, TFF1, GDF15, TMEM176A, MYBPC1, TNFRSF21, DACT1, SLC6A8, UPP1, PDE4DIP, SLC7A1, TSPAN8, CYBA, ACSL1, IL6, IL32, DDIT3,
FXYD6, LYZ, MME, SRC, NOX4, POLR2I, MYL2, KLHL41, CDKN1B, SOD2, EEF1A2, RNF13, SRPX2, LGR5, CST3, FIS1, TBX3, IL17RB, TWIST1, CFD, CXCL2

Down-regulated or lower (249):
ABCA12 ACLY ACTB ADH5 AIM2 AK4 AK5 ALDH18A1 ALDH3B2 ALG8 ANOS1 AQP3 ARPP19 BAIAP2 BBOX1 BTG3 C1QA C4BPA CA2 CALD1 CAMK2N1 CAPRIN1 CASP10 CCDC6 CD59
CDS1 CEACAM6 CELSR1 CHI3L1 CHST1 CKB CLC CLCA2 CLIC3 CLIC4 CLNS1A COL4A5 CORO1C COX7A2L COX7B CPB1 CPD CRABP2 CRELD2 CST6 CSTA CTSC CTSV CXADR CXCL14
CYBRD1 DAPK1 DCTN4 DEFA4 DEGS1 DENND1B DHCR24 DIPK1A DMD DNAJA1 DNAJA3 DPYSL3 DSP EDIL3 EGR3 EHF ELL2 ENC1 ENDOD1 ENO1 EPB41L4B EPCAM EPHA3 ESRP1 ESRP2
EXOC5 EYA1 FAM162A FAM3C FBXO3 FHOD1 FLRT3 FOCAD FOLR1 FOXG1 FZD7 GALNT3 GBP1 GGCT GJA1 GM2A GPAA1 GPNMB GPR37 GSTZ1 GTF2I GUCY1A1 HACD3 HINT1 HOXB13
HSD17B6 ICAM4 IFI16 ITGB1BP1 ITGB6 KCNN4 KHDRBS3 KIF14 KIF20A KLK5 KLK7 KPNA2 KRT1 KRT15 KRT16 KRT5 KRT6A KRT6B LAGE3 LAMB3 LAMP5 LAPTM4B LASP1 LBH LDHA
LGR4 LMAN1 LMO3 LRRN3 LSM1 LYN MAP4K4 MAP7 MARCKSL1 MBOAT2 MCL1 MLC1 MLLT3 MPZL2 MS4A3 MYO1B NDFIP1 NDNF NDUFB6 NELL2 NINJ2 NLRP2 NOTCH1 NPR3 NR1H2
NRGN NVL ORM1 OSBPL10 PADI2 PAEP PAK1 PAPSS1 PCYOX1 PDCD4 PDE2A PDIA3 PDIA6 PEX11A PGAP3 PGGHG PON2 PRG2 PRODH PSMA1 PSMA6 PSMB7 PTGDS PTPRN2 PTTG1IP
PUF60 QPRT RAB40B RAD23B RCN2 RDX REEP1 RGS4 RIC8A S100A7 S100A8 S100A9 SCAMP1 SCARB2 SCD SCGB2A2 SCYL2 SDC1 SELENBP1 SELENOP SERHL2 SERPINI1 SFTPA2 SFTPB SGPP1
SIGMAR1 SIK1 SIRT3 SLC34A2 SLC35F2 SLC43A3 SLIT2 SLPI SORBS2 SPINK2 SPINK5 SPON1 SPTSSA SSBP2 SSX2IP ST3GAL5 ST6GALNAC2 ST6GALNAC5 STARD7 STOM SUMO3 TACSTD2 TAF9B TARP TBL1XR1
TEX2 TFAP2C TGFBR2 TIAM1 TLK1 TM4SF1 TMEM131 TMEM45A TMEM59 TNFSF10 TRIB2 TSPAN13 TUBA4A TXNDC9 UBE3B UGT2B17 VAMP8 VCP VIM VTCN1 WT1 YWHAQ ZG16 ZMYND8

Set: Pentachlorophenol
